Organism: Homo sapiens
Source: Harmonizome dataset LINCS L1000 CMAP Chemical Perturbation Consensus Signatures
Set type: small molecule perturbation
Association: gene-small molecule associations by differential expression of gene following small molecule perturbation
Measurement: gene expression by L1000 assay

Increased expression (1):
DNM1L

Decreased expression (3):
TUBB6, NR3C1, DRD2

Set: BRD-K05414712
